Gene list: Clopidogrel_SNU-1
Species: Homo sapiens
Database: Harmonizome dataset Tahoe Therapeutics Tahoe 100M Perturbation Atlas
Description: Clopidogrel perturbation in SNU-1 cell line (Tahoe Therapeutics)
Set type: drug perturbation
Association: gene-drug perturbation associations by differential expression of gene following drug perturbation
Measurement: gene expression by RNA-seq

Increased expression (100):
TMSB4X EIF4A2 AHNAK DSCAM GBE1 ADAM10 PGK1 HSPA5 PRELID2 HSP90AB1 ITGB1 CACNB4 IMMP2L ENO1 TPT1 HSP90B1 NAP1L1 HSP90AA1 CAMTA1 AGAP1 CPED1 ERO1A SOX6 USP34 TTC3
FHIT TTC28 NPM1 TRIO SMYD3 GNPDA1 DLG1 SBF2 HNRNPA2B1 LPP PPP6R3 TGFBR3 UBC PTMA YEATS2 TBC1D22A BNIP3L RBM25 INPP4B PICALM ANKRD36 ASCC3 RBFOX2 RBMS3 CAMK1D
TENT4A BIRC6 HNRNPU CANX PTGES3 LRPPRC GSE1 CKAP5 NPAS2 APP MACF1 WSB1 RPL11 MYOF ARID4B SFPQ MXI1 RPLP0 LDHA FBLN2 MBNL1 MICAL3 NFIA PPP1R15A RBM39
HECTD1 AP3B1 PPP3CA GALNT5 MDM2 EIF4G2 GPHN RPS18 MYO5A CD47 HSPA8 DIAPH3 ARFGEF2 ECPAS PDE4B CSE1L ARHGEF10 ARHGAP32 RFC3 ATXN1 ANKRD12 CENPE FNIP1 MICAL2 SYNE2

Decreased expression (100):
- GAPDH (glyceraldehyde-3-phosphate dehydrogenase)
- EGFR (epidermal growth factor receptor)
- PKM (pyruvate kinase M1/2)
- POTEF (POTE ankyrin domain family member F)
- EEF2 (eukaryotic translation elongation factor 2)
- RPL35A (ribosomal protein L35a)
- DSTN (destrin, actin depolymerizing factor)
- ACTG1 (actin gamma 1)
- RPL9 (ribosomal protein L9)
- SCD (stearoyl-CoA desaturase)
- ENO2 (enolase 2)
- CCNL1 (cyclin L1)
- SHC1 (SHC adaptor protein 1)
- BRD4 (bromodomain containing 4)
- ENOX1 (ecto-NOX disulfide-thiol exchanger 1)
- CITED2 (Cbp/p300 interacting transactivator with ED-rich tail 2)
- RPL34 (ribosomal protein L34)
- ATF4 (activating transcription factor 4)
- PDE4D (phosphodiesterase 4D)
- NAA15 (N-alpha-acetyltransferase 15, NatA auxiliary subunit)
- NCEH1 (neutral cholesterol ester hydrolase 1)
- CCDC88A (coiled-coil and HOOK domain protein 88A)
- PHLDA1 (pleckstrin homology like domain family A member 1)
- EXOC6B (exocyst complex component 6B)
- AGO3 (argonaute RISC catalytic component 3)
- RPL10A (ribosomal protein L10a)
- EEF1G (eukaryotic translation elongation factor 1 gamma)
- HNRNPD (heterogeneous nuclear ribonucleoprotein D)
- PDE7B (phosphodiesterase 7B)
- PLSCR1 (phospholipid scramblase 1)
- IARS1 (isoleucyl-tRNA synthetase 1)
- RPS15 (ribosomal protein S15)
- STAT1 (signal transducer and activator of transcription 1)
- KIF2A (kinesin family member 2A)
- PRDX2 (peroxiredoxin 2)
- MAP1LC3B (microtubule associated protein 1 light chain 3 beta)
- SLC7A11 (solute carrier family 7 member 11)
- BCAS3 (BCAS3 microtubule associated cell migration factor)
- LOC102724023 (glutamine amidotransferase class 1 domain containing 3B)
- TRRAP (transformation/transcription domain associated protein)
- PFN1 (profilin 1)
- IFITM3 (interferon induced transmembrane protein 3)
- NACA (nascent polypeptide associated complex subunit alpha)
- HSPB1 (heat shock protein family B (small) member 1)
- RIGI (RNA sensor RIG-I)
- ADNP (activity dependent neuroprotector homeobox)
- S100A4 (S100 calcium binding protein A4)
- EMP3 (epithelial membrane protein 3 (MAM blood group))
- MINDY2 (MINDY lysine 48 deubiquitinase 2)
- NBEA (neurobeachin)
- RHOA (ras homolog family member A)
- EIF2AK2 (eukaryotic translation initiation factor 2 alpha kinase 2)
- IFI6 (interferon alpha inducible protein 6)
- TUBB4B (tubulin beta 4B class IVb)
- SSBP2 (single stranded DNA binding protein 2)
- CTIF (cap binding complex dependent translation initiation factor)
- NDRG1 (N-myc downstream regulated 1)
- IFIT2 (interferon induced protein with tetratricopeptide repeats 2)
- BSG (basigin (Ok blood group))
- RPL28 (ribosomal protein L28)
- PDS5B (PDS5 cohesin associated factor B)
- PCBP2 (poly(rC) binding protein 2)
- TTC17 (tetratricopeptide repeat domain 17)
- STRN3 (striatin 3)
- DHX36 (DEAH-box helicase 36)
- TMEM158 (transmembrane protein 158)
- ETNK1 (ethanolamine kinase 1)
- CYB5B (cytochrome b5 type B)
- KPNB1 (karyopherin subunit beta 1)
- RPLP2 (ribosomal protein lateral stalk subunit P2)
- MLLT10 (MLLT10 histone lysine methyltransferase DOT1L cofactor)
- WARS1 (tryptophanyl-tRNA synthetase 1)
- ARL4C (ARF like GTPase 4C)
- LDHB (lactate dehydrogenase B)
- CNOT9 (CCR4-NOT transcription complex subunit 9)
- NOCT (nocturnin)
- SLC38A2 (solute carrier family 38 member 2)
- DEK (DEK proto-oncogene)
- CORIN (corin, serine peptidase)
- SEC62 (SEC62 preprotein translocation factor)
- RICTOR (RPTOR independent companion of MTOR complex 2)
- CMSS1 (cms1 ribosomal small subunit homolog)
- CSF1 (colony stimulating factor 1)
- PARP9 (poly(ADP-ribose) polymerase family member 9)
- RPS14 (ribosomal protein S14)
- EPS8 (EGFR pathway substrate 8, signaling adaptor)
- ATE1 (arginyltransferase 1)
- ZNF438 (zinc finger protein 438)
- UBE2K (ubiquitin conjugating enzyme E2 K)
- SREK1 (splicing regulatory glutamic acid and lysine rich protein 1)
- UBE2R2 (ubiquitin conjugating enzyme E2 R2)
- HERC6 (HECT and RLD domain containing E3 ubiquitin protein ligase family member 6)
- RPS10 (ribosomal protein S10)
- PPP1R12A (protein phosphatase 1 regulatory subunit 12A)
- KIF5C (kinesin family member 5C)
- ALDH1A2 (aldehyde dehydrogenase 1 family member A2)
- XPR1 (xenotropic and polytropic retrovirus receptor 1)
- RUFY2 (RUN and FYVE domain containing 2)
- RUSC2 (RUN and SH3 domain containing 2)
- UTRN (utrophin)
